Organism: Homo sapiens
Source: Enrichr library LINCS L1000 Chem Pert
Set type: genes differentially expressed after treatment with a drug or compound
Resource: https://clue.io/

Up-regulated or higher (43):
- IL21R (interleukin 21 receptor)
- ARHGAP19 (Rho GTPase activating protein 19)
- CLCNKB (chloride voltage-gated channel Kb)
- CACNA1I (calcium voltage-gated channel subunit alpha1 I)
- C1QB (complement C1q B chain)
- NPR1 (natriuretic peptide receptor 1)
- ADAP1 (ArfGAP with dual PH domains 1)
- BRF1 (BRF1 general transcription factor IIIB subunit)
- CYLD (CYLD lysine 63 deubiquitinase)
- SH3BP5 (SH3 domain binding protein 5)
- NPAS2 (neuronal PAS domain protein 2)
- AQP1 (aquaporin 1 (Colton blood group))
- ESR1 (estrogen receptor 1)
- FERMT2 (FERM domain containing kindlin 2)
- ASIC2 (acid sensing ion channel subunit 2)
- FDFT1 (farnesyl-diphosphate farnesyltransferase 1)
- BBIP1 (BBSome interacting protein 1)
- ARID5B (AT-rich interaction domain 5B)
- SOX11 (SRY-box transcription factor 11)
- USP14 (ubiquitin specific peptidase 14)
- MELK (maternal embryonic leucine zipper kinase)
- JPT2 (Jupiter microtubule associated homolog 2)
- PRPF18 (pre-mRNA processing factor 18)
- CTRB2 (chymotrypsinogen B2)
- HNRNPH3 (heterogeneous nuclear ribonucleoprotein H3)
- HTR5A (5-hydroxytryptamine receptor 5A)
- IQGAP1 (IQ motif containing GTPase activating protein 1)
- TMEM59L (transmembrane protein 59 like)
- TCERG1 (transcription elongation regulator 1)
- PPIL2 (peptidylprolyl isomerase like 2)
- CEP76 (centrosomal protein 76)
- BHLHE40 (basic helix-loop-helix family member e40)
- POLD4 (DNA polymerase delta 4, accessory subunit)
- HNRNPH2 (heterogeneous nuclear ribonucleoprotein H2)
- BET1 (Bet1 golgi vesicular membrane trafficking protein)
- LIMK1 (LIM domain kinase 1)
- UBQLN2 (ubiquilin 2)
- DKFZP434A062 (uncharacterized LOC26102)
- TCF12 (transcription factor 12)
- LRP3 (LDL receptor related protein 3)
- GYS1 (glycogen synthase 1)
- FOXC2 (forkhead box C2)
- F11R (F11 receptor)

Down-regulated or lower (12):
- MAPK13 (mitogen-activated protein kinase 13)
- DNAJA2 (DnaJ heat shock protein family (Hsp40) member A2)
- BABAM2 (BRISC and BRCA1 A complex member 2)
- AXL (AXL receptor tyrosine kinase)
- ALOX5AP (arachidonate 5-lipoxygenase activating protein)
- NRTN (neurturin)
- NRSN2 (neurensin 2)
- ATP6V1D (ATPase H+ transporting V1 subunit D)
- CD7 (CD7 molecule)
- GORASP2 (golgi reassembly stacking protein 2)
- SYNE2 (spectrin repeat containing nuclear envelope protein 2)
- CALM1 (calmodulin 1)

Gene list: CPC015 MCF7 24H-phenolphthalein-10.0
